# Lupus Susceptibility Esrrg Suppressive GSE150187 1

Organism: Mus musculus
Source: Enrichr library RNAseq Automatic GEO Signatures Mouse
Set type: genes differentially expressed between conditions of a GEO RNA-seq study

Up-regulated or higher (250):
6030458C11Rik, Abcb9, Acadvl, Acot7, Acp3, Actg1, Actr3b, Adam10, Aebp1, Ahsa1, Akr1c12, Akr1c13, Aldoa, Ammecr1l, Ap1s2, Aplp2, Arf6, Arhgdia, Arid4a, Arl6ip1, Arrdc3, Asnsd1, Ass1, Atic, Atp1a1,
Atp5pb, Atp9a, B2m, Bak1, Bcap31, Bcl6, Bpnt1, Brip1, Bsg, Btaf1, Bud23, Calm1, Calr, Canx, Capza1, Ccng1, Cd5, Cd53, Cdc25b, Cdc27, Cdc42, Cdk2ap2, Cdkn1a, Cep112, Ces2c,
Cfl2, Chek2, Clptm1l, Coa3, Copz1, Cox5a, Cpt1a, Creld2, Csf1, Cst7, Cxcl15, Cxcr6, Cyba, Dhtkd1, Dnajb11, Dnase2a, Dpp7, Dynlt1b, Ebi3, Ebp, Echdc1, Edf1, Eef1d, Egr2, Eif2b5,
Eif3l, Elavl1, Erap1, Ermp1, Etv6, Fam111a, Fam81a, Far1, Fgfbp3, Fhip1a, Gbp2, Gbp2b, Gimap7, Glipr1, Gm10053, Gm15387, Gm20482, Gm4374, Gm4742, Gm5784, Gm8355, Gnpda1, Gpr183, Gpx1, Gsr,
Gvin2, Gzmb, Hacd3, Hadha, Hirip3, Hnrnpa2b1, Hnrnpc, Hnrnpm, Hsp90aa1, Hsp90ab1, Hsp90b1, Hspd1, Hyou1, Icos, Ide, Ifi27, Igkv13-85, Igkv14-100, Igkv4-57, Il1rl1, Il2rg, Ints10, Isy1, Itgb7, Itpa,
Jkamp, Klk8, Lamp2, Laptm5, Ldha, Lmf2, Lrp3, Ly6a, M6pr, Magoh, Manf, Map2k3, Mcm5, Mrpl21, Mrps12, Myl4, Nav2, Nectin1, Nln, Nt5c, Nudc, Ovca2, Oxct1, Oxnad1, P4hb,
Pdcd1, Pdia3, Pdia4, Pdia6, Pgam1, Pglyrp1, Pglyrp2, Phf21b, Pisd-ps2, Plin2, Pnp, Poll, Polr2d, Ppa1, Ppp1ca, Ppp1r11, Ppwd1, Prkar1a, Prkar2a, Prr13, Psat1, Psen2, Psma4, Psmb10, Psmd8,
Psme2, Ptpn7, Rai14, Ran, Rangap1, Rars1, Rasgrf2, Rimkla, Rln3, Rmi2, Rnpep, Rpn1, Rps12-ps9, Rps27l, Rwdd1, S100a10, Samd1, Sdf2l1, Selenot, Septin11, Sft2d3, Slc43a2, Smc1a, Smc2, Smdt1,
Snu13, Sptlc1, St13, Stip1, Ston2, Stt3a, Surf4, Syne2, Syt11, Taf6, Tagln2, Taldo1, Tbrg1, Tcf19, Tfdp1, Tln2, Tmbim6, Tmco1, Tmem109, Tmem126a, Tmem181a, Tmem181b-ps, Tmem33, Tmpo, Tns4,
Tomm22, Top1, Lcp1, Tram1, Trmt5, Trpv2, Tspan31, Tspyl4, Ttll12, Tubb4b, Tufm, Umps, Uqcrq, Vcpkmt, Wdr33, Xbp1, Xkr6, Xpo1, Ywhab, Ywhah, Ywhaq, Zcchc17, Zfp125, Znhit1, Zwint

Down-regulated or lower (249):
Pou6f1 Trpv6 Zscan29 Ppm1l Gm16867 Csnk1e Zfp280d Ntn4 Cyp2d22 Mrgbp Kcnh3 Cyp4f13 Senp7 Cdk19 Arsg Rnf130 Churc1 Zer1 Zfp219 Erdr1x Ntn1 Gabbr1 Rnf38 Deaf1 Cnbd2
Snapc1 Chd6 Map4k2 Kdm3a Marchf9 Dbp Ankrd55 Kat6b Wipi2 Prpf40b Lpin1 Skil Abca1 Fam117a Klc2 Atp11b Adcy6 Clk1 Mcoln1 Rasal1 Ubp1 4833420G17Rik Entrep3 Svil Ovgp1
Mamstr Krabd3 Fbxl20 Chchd10 Ralgps1 Peli2 Tulp4 Zfp280c Ccdc125 Smco1 Palm3 Slc35d1 Cerk Comp Cilk1 Syne1 Fntb Golm2 Rnf111 Slc22a5 Abl1 Zdhhc20 Smo Nrp2 Birc3
Itih5 Lrp6 Acss1 Glcci1 Adamts6 Zbtb37 Pan2 Smyd3 Pik3c3 Cacnb1 Gprasp2 Fbrsl1 Rpl22l1 Rabep1 Mast4 Arhgef1 Carm1 Kremen1 Wbp4 Ctse Hsd17b8 Scmh1 Slc30a4 Mmp11 Znrf1
Flot1 Irag2 Dnajb12 Trbc1 Gtf2ird1 Jag2 Pnck Pisd-ps1 Colgalt1 Prr7 Pyroxd2 Rell1 4930523C07Rik Thsd1 Pde1b Shfl Bcl2 Tmem121b Synj2 Dstyk Gm15446 Sec31b Caprin2 Braf Cc2d2b
Irs2 Ano10 Zcchc7 Dcaf8 Slc35g1 Eif4g3 Tsc1 Fnbp4 Ksr2 Jmjd1c Prickle1 Foxn3 Nlrc3 Chd9 Gsta4 Pisd Rbm33 TAZ Trpm1 Pou2f1 Miga1 Asah2 Nr1d2 Rnf123 Cd1d1
Mecp2 Sfmbt2 Pcnx1 Klf7 Dhrs7 Capn3 Hnrnpdl AC149090.1 Myb Cmah Sat1 Prkch Lysmd1 Map4k4 Zfp318 Ccnl2 Cdip1 Cep97 Camk4 Rreb1 Camk2b Poln Kif21b Ager Pygm
Atg4a Tmie Itm2a Baz2b Tincr Dop1b Zfp512b Frmd6 Whrn Uvssa Cybrd1 Slc38a2 Cbx7 Entpd4b Pkd1l1 Clcn2 Dgkd Entpd4 Carns1 Insr Ulk2 Gpd2 Aoc2 Rarg Cux1
AC109138.1 Ptprf Kctd2 Gm18782 Ubxn7 Thra Zfp821 Slc2a9 H2-Q4 Specc1l Dcaf6 Agl Phf20 Vangl2 Pla2g4f Slc22a2 Bbx Sgpp1 Pitpnm2 Slc25a23 Paox Phf2 Me3 Klhl24 Agrn
Pcsk4 Plcd3 Pitpnm1 Trim24 Arglu1 Tnrc6a Tsc22d1 Pgm1 Cul9 C920009B18Rik Mical3 Epb41l1 Npepl1 Arhgap20 Zc3h6 Zcchc24 Khdc1a Cd2ap Tsc22d3 Rabgap1l Tnnt2 Dnah17 Tbc1d23 Pard6g

Study: GSE150187
